Organism: Homo sapiens
Source: Harmonizome dataset CMAP Signatures of Differentially Expressed Genes for Small Molecules
Set type: small molecule perturbation
Association: gene-small molecule associations by differential expression of gene following small molecule perturbation
Measurement: gene expression by microarray

Increased expression (99):
- ACAN (aggrecan)
- ADAM12 (ADAM metallopeptidase domain 12)
- AOC3 (amine oxidase copper containing 3)
- ASAP3 (ArfGAP with SH3 domain, ankyrin repeat and PH domain 3)
- ATP11A (ATPase phospholipid transporting 11A)
- ATP8A2 (ATPase phospholipid transporting 8A2)
- BAIAP2L2 (BAR/IMD domain containing adaptor protein 2 like 2)
- BCO1 (beta-carotene oxygenase 1)
- CD300C (CD300c molecule)
- CFHR2 (complement factor H related 2)
- CHRNA2 (cholinergic receptor nicotinic alpha 2 subunit)
- CLTC (clathrin heavy chain)
- CREBZF (CREB/ATF bZIP transcription factor)
- CRTC1 (CREB regulated transcription coactivator 1)
- CTSF (cathepsin F)
- DNM3 (dynamin 3)
- DST (dystonin)
- E2F2 (E2F transcription factor 2)
- EDA (ectodysplasin A)
- EDDM3B (epididymal protein 3B)
- EGR4 (early growth response 4)
- EIF3F (eukaryotic translation initiation factor 3 subunit F)
- ELAVL3 (ELAV like RNA binding protein 3)
- ELAVL4 (ELAV like RNA binding protein 4)
- ELF5 (E74 like ETS transcription factor 5)
- ELN (elastin)
- ENPP2 (ectonucleotide pyrophosphatase/phosphodiesterase 2)
- ETV4 (ETS variant transcription factor 4)
- EXOC6B (exocyst complex component 6B)
- FEZ2 (fasciculation and elongation protein zeta 2)
- FZR1 (fizzy and cell division cycle 20 related 1)
- GM2A (ganglioside GM2 activator)
- GNG7 (G protein subunit gamma 7)
- GPR137 (G protein-coupled receptor 137)
- GRM7 (glutamate metabotropic receptor 7)
- GSTA3 (glutathione S-transferase alpha 3)
- H2AC4 (H2A clustered histone 4)
- HES2 (hes family bHLH transcription factor 2)
- IL24 (interleukin 24)
- IL2RB (interleukin 2 receptor subunit beta)
- IRF4 (interferon regulatory factor 4)
- KCNK12 (potassium two pore domain channel subfamily K member 12)
- KHK (ketohexokinase)
- LAMB4 (laminin subunit beta 4)
- LDLRAD4 (low density lipoprotein receptor class A domain containing 4)
- LEFTY2 (left-right determination factor 2)
- MBD2 (methyl-CpG binding domain protein 2)
- MED25 (mediator complex subunit 25)
- MGAT5 (alpha-1,6-mannosylglycoprotein 6-beta-N-acetylglucosaminyltransferase)
- MUSK (muscle associated receptor tyrosine kinase)
- NECTIN1 (nectin cell adhesion molecule 1)
- NF2 (NF2, moesin-ezrin-radixin like (MERLIN) tumor suppressor)
- NR3C1 (nuclear receptor subfamily 3 group C member 1)
- OTOR (otoraplin)
- PHC3 (polyhomeotic homolog 3)
- PHLDB1 (pleckstrin homology like domain family B member 1)
- PIN1P1 (peptidylprolyl cis/trans isomerase, NIMA-interacting 1 pseudogene 1)
- PIPOX (pipecolic acid and sarcosine oxidase)
- PLXNA2 (plexin A2)
- PML (PML nuclear body scaffold)
- PMS2P3 (PMS1 homolog 2, mismatch repair system component pseudogene 3)
- POLH (DNA polymerase eta)
- PON3 (paraoxonase 3)
- PPARA (peroxisome proliferator activated receptor alpha)
- PPP1R2C (PPP1R2 family member C)
- PRO2964
- PTGDS (prostaglandin D2 synthase)
- PTGER3 (prostaglandin E receptor 3)
- RBFOX1 (RNA binding fox-1 homolog 1)
- RBM12B (RNA binding motif protein 12B)
- RGL1 (ral guanine nucleotide dissociation stimulator like 1)
- RGS12 (regulator of G protein signaling 12)
- RNF122 (ring finger protein 122)
- RNF17 (ring finger protein 17)
- RPH3A (rabphilin 3A)
- RPS4Y1 (ribosomal protein S4 Y-linked 1)
- RXRB (retinoid X receptor beta)
- SAMD9 (sterile alpha motif domain containing 9)
- SEL1L (SEL1L adaptor subunit of SYVN1 ubiquitin ligase)
- SEMA7A (semaphorin 7A (JohnMiltonHagen blood group))
- SERHL2 (serine hydrolase like 2)
- SEZ6L (seizure related 6 homolog like)
- SFTPB (surfactant protein B)
- SH3BP2 (SH3 domain binding protein 2)
- SLC19A1 (solute carrier family 19 member 1)
- SLC38A7 (solute carrier family 38 member 7)
- SNTA1 (syntrophin alpha 1)
- SRPX2 (sushi repeat containing protein X-linked 2)
- TAF6L (TATA-box binding protein associated factor 6 like)
- TBX6 (T-box transcription factor 6)
- TCP11 (t-complex 11)
- TIMP3 (TIMP metallopeptidase inhibitor 3)
- TRBC1 (T cell receptor beta constant 1)
- TRPM3 (transient receptor potential cation channel subfamily M member 3)
- TTC38 (tetratricopeptide repeat domain 38)
- TUBA3C (tubulin alpha 3c)
- ZBTB17 (zinc finger and BTB domain containing 17)
- ZNF343 (zinc finger protein 343)
- ZNF384 (zinc finger protein 384)

Decreased expression (94):
- ADM (adrenomedullin)
- AGMAT (agmatinase (putative))
- AGPAT3 (1-acylglycerol-3-phosphate O-acyltransferase 3)
- ANP32A-IT1 (ANP32A intronic transcript 1)
- ARSB (arylsulfatase B)
- BMP4 (bone morphogenetic protein 4)
- C8ORF60
- CBX8 (chromobox 8)
- CCZ1B (CCZ1B vacuolar protein trafficking and biogenesis associated)
- CD82 (CD82 molecule)
- CES3 (carboxylesterase 3)
- CHRNA6 (cholinergic receptor nicotinic alpha 6 subunit)
- CRIP1 (cysteine rich protein 1)
- CSF1R (colony stimulating factor 1 receptor)
- CYP26A1 (cytochrome P450 family 26 subfamily A member 1)
- DENND2B (DENN domain containing 2B)
- DFFB (DNA fragmentation factor subunit beta)
- DNMT3A (DNA methyltransferase 3 alpha)
- ENTREP1 (endosomal transmembrane epsin interactor 1)
- FGD1 (FYVE, RhoGEF and PH domain containing 1)
- FPGS (folylpolyglutamate synthase)
- GABRB2 (gamma-aminobutyric acid type A receptor subunit beta2)
- GADD45G (growth arrest and DNA damage inducible gamma)
- GMPR (guanosine monophosphate reductase)
- GRB7 (growth factor receptor bound protein 7)
- GTF2A1 (general transcription factor IIA subunit 1)
- GUSBP3 (GUSB pseudogene 3)
- H1-3 (H1.3 linker histone, cluster member)
- H2BC10 (H2B clustered histone 10)
- HDAC11 (histone deacetylase 11)
- HOXC8 (homeobox C8)
- HS3ST3A1 (heparan sulfate-glucosamine 3-sulfotransferase 3A1)
- IFI35 (interferon induced protein 35)
- IFNA14 (interferon alpha 14)
- IFNAR1 (interferon alpha and beta receptor subunit 1)
- INPP5J (inositol polyphosphate-5-phosphatase J)
- IQSEC2 (IQ motif and Sec7 domain ArfGEF 2)
- KDM8 (lysine demethylase 8 (putative))
- KIAA0319L (KIAA0319 like)
- KIR2DS1 (killer cell immunoglobulin like receptor, two Ig domains and short cytoplasmic tail 1)
- KRT24 (keratin 24)
- LARP6 (La ribonucleoprotein 6, translational regulator)
- LY6G6C (lymphocyte antigen 6 family member G6C)
- MICOS10P1 (MICOS10 pseudogene 1)
- MINDY3 (MINDY lysine 48 deubiquitinase 3)
- MMP3 (matrix metallopeptidase 3)
- MRPL52 (mitochondrial ribosomal protein L52)
- MUC3A (mucin 3A, cell surface associated)
- MYLK (myosin light chain kinase)
- MYOZ3 (myozenin 3)
- NEUROD4 (neuronal differentiation 4)
- NLGN1 (neuroligin 1)
- NRGN (neurogranin)
- NTF3 (neurotrophin 3)
- OR12D2 (olfactory receptor family 12 subfamily D member 2)
- P2RY4 (pyrimidinergic receptor P2Y4)
- PACS1 (phosphofurin acidic cluster sorting protein 1)
- PAQR6 (progestin and adipoQ receptor family member 6)
- PIP5K1A (phosphatidylinositol-4-phosphate 5-kinase type 1 alpha)
- PLAU (plasminogen activator, urokinase)
- PLEKHA6 (pleckstrin homology domain containing A6)
- PORCN (porcupine O-acyltransferase)
- PTPRCAP (protein tyrosine phosphatase receptor type C associated protein)
- QPCT (glutaminyl-peptide cyclotransferase)
- QPCTL (glutaminyl-peptide cyclotransferase like)
- RAB3D (RAB3D, member RAS oncogene family)
- RAB3IL1 (RAB3A interacting protein like 1)
- RAB40AL (RAB40A like)
- RAPSN (receptor associated protein of the synapse)
- RCAN3 (regulator of calcineurin 3)
- RFXAP (regulatory factor X associated protein)
- RHPN1-AS1 (RHPN1 antisense RNA 1)
- RNF2 (ring finger protein 2)
- RPL10L (ribosomal protein L10 like)
- RUSC2 (RUN and SH3 domain containing 2)
- SLC12A8 (solute carrier family 12 member 8)
- SLC6A20 (solute carrier family 6 member 20)
- SMARCD3 (SWI/SNF related BAF chromatin remodeling complex subunit D3)
- SRPX (sushi repeat containing protein X-linked)
- SULT1B1 (sulfotransferase family 1B member 1)
- TBX19 (T-box transcription factor 19)
- TGFBR1 (transforming growth factor beta receptor 1)
- TGFBR3 (transforming growth factor beta receptor 3)
- TMEM158 (transmembrane protein 158)
- TMLHE (trimethyllysine hydroxylase, epsilon)
- TSC22D4 (TSC22 domain family member 4)
- UBQLN4 (ubiquilin 4)
- UNC119 (unc-119 lipid binding chaperone)
- VLDLR (very low density lipoprotein receptor)
- ZNF276 (zinc finger protein 276)
- ZNF324 (zinc finger protein 324)
- ZNF770 (zinc finger protein 770)
- ZNF778 (zinc finger protein 778)
- ZNF821 (zinc finger protein 821)

Gene list: alclometasone-6094
